Set: ROCK1
Species: Homo sapiens
Database: Harmonizome dataset CM4AI KOLF21J CRISPRi Gene Perturbation Atlas
Description: Rho-associated, coiled-coil containing protein kinase 1. This gene encodes a protein serine/threonine kinase that is activated when bound to the GTP-bound form of Rho. The small GTPase Rho regulates formation of focal adhesions and stress fibers of fibroblasts, as well as adhesion and aggregation of platelets and lymphocytes by shuttling between the inactive GDP-bound form and the active GTP-bound form. Rho is also essential in cytokinesis and plays a role in transcriptional activation by serum response factor. This protein, a downstream effector of Rho, phosphorylates and activates LIM kinase, which in turn, phosphorylates cofilin, inhibiting its actin-depolymerizing activity. [provided by RefSeq, Jul 2008] (NCBI Entrez Gene Database, 6093)
Set type: gene perturbation
Association: gene-gene perturbation associations by differential expression of gene A following perturbation of gene B
Measurement: gene expression by RNA-seq

Increased expression (297):
TMEM236 AQP7 LY6G6D HKDC1 TMPRSS3 PLEKHG7 PAX5 SLC38A3 EDN3 KCNJ11 POTEF LRRC71 TIGD3 ABHD15 TRPV2 NHLRC4 PADI1 KCNN4 PKHD1L1 NPPB LST1 GPR26 ZFP57 ASPA GIMAP4
ADAD2 GYPB RSPO3 TRIM15 MUC1 ZNF662 RAX HES5 ALDH8A1 SERPINE1 TMEM191B SCAPER SULT1A3 XCL2 SIGLEC7 RGL4 MPL HES2 GAD2 SPAG6 SMCO3 SCIN DSPP CD22 CD3E
CD3D TAS2R13 CRYGN NPIPA8 GNAT3 MEIKIN LCN10 RGPD4 KCNE4 CD69 DPPA3 SOWAHB HORMAD1 S100A1 NEUROD2 FABP1 SPATA31G1 TBC1D3B ADRB3 OR52K2 LRRN4CL LTF OR13H1 PNPLA1 SHC4
BLNK SPDYC DNAAF1 OTOS SFTPA1 SPMAP1 CIMAP2 REELD1 SPMIP3 C20orf204 LY6L TEX55 CBY2 CCN2 SLC7A13 PIWIL1 INSRR PRR18 GJA5 GOT1L1 SLC5A7 CHRNG SCGN PKD2L1 SACK1A
SLC26A9 SLC26A4 RXFP2 SLC22A16 SLC22A14 FPR1 CFAP45 TBX5 MIP MIA ULBP1 CD79A OLAH CHRD CLDN5 SVEP1 OR8A1 C5orf46 DQX1 HOPX ANKRD33 LPAR5 SUN3 P2RX1 CARD9
AMER2 PATE4 ANKRD20A1 KIAA1210 FBXO47 SLC31A2 SLITRK1 ITGAX VTCN1 TF ISL1 ODF1 TREH THTPA CDC20B SPANXC KCNA6 NOG HAMP CCL27 NOX1 CYP1A1 PRM1 LRRC46 CLRN1
EBF2 GOLGA6D SULT2A1 SPINK9 RBM24 TMPRSS13 FAM151A LYZL1 EIF4E1B ADRA1B LMX1B PPP1R27 BPIFC HEPN1 HEPACAM SFTA2 OXER1 SYT5 PHOX2A LPA ST18 MGP GSTA2 ANKRD1 RGS4
KCNH3 GALNT15 CTRB1 TSPAN19 CLCNKA IBSP AQP1 QRFP CHRNB2 PSPN PTCD2 FLNC SLIT1 FBXO44 FJX1 LRFN5 CYSRT1 RET EIF2AK3 KNDC1 SHB RBPJ RAD17 SGK1 MRPS6
PTPRG STMP1 ZNF628 RPL38 JAZF1 RHOXF1 P4HA3 TMPRSS11E BAAT MPPED1 VSTM2B MORC1 TYRO3 TNFRSF21 BHLHA15 RUSC1 PKNOX1 GSTCD RPS21-DT FAM76B RBL2 ZCCHC12 PRPH2 TSGA10IP TRPM1
MYH2 PTGER4 KCNF1 TMEM184A HMGCS1 FRMD3 MSH5 LGALS4 MAGEE1 TP53BP2 KCND3 ATP1A1 NLN NR1D2 PLEKHG4B DCUN1D5 CMTR1 CAV1 CUX1 SMC3 REEP5 GPC3 CSRNP2 RPS6KA2 CSDE1
SLC25A29 NUDCD1 B4GALT5 DTNA BAK1 RNGTT TNS1 CACNA1B ARHGEF40 P2RX7 JOSD1 GK5 BBS4 ACADL GNAT2 TOMM40L PURB TNK1 STAP2 LPP ATP11B ABCE1 RSU1 ITPR1 RASGEF1B
TMEM171 GRAMD4 TRAPPC13 THAP10 ABHD8 RHBDD1 RYR2 DDX41 SGMS1 STOX2 ASAP2 ZNF263 HEATR5A HECW2 LZTFL1 NOS1 CEP43 AKAP7 TNKS EEF1AKMT3 BACE1 INHBA

Decreased expression (157):
FERMT3, GPR34, LMOD1, HFM1, HSD17B1, ZNF837, ACRBP, BTBD2, ELF3, RNPEPL1, PJVK, CSAG3, LHX6, TGM2, PRDM7, ZMYND12, GBA3, SLC2A2, FNDC1, ADGRG3, SLC6A3, FAM107A, NXPH4, HLF, RIMBP2,
ZBTB42, APLN, VSTM2A, CA9, CCDC13, SCG2, HCST, TTLL2, SHE, SPMIP9, UNC93A, CLDN34, ITGA11, LOC124903233, CLEC4C, HTR1E, UPK1B, LRRIQ3, CPHXL, LCN2, CCDC9B, CCL25, TEX46, ANKRD42-DT, ING3,
STK38L, LRCH1, ILDR2, ATP6V1G2, NSMF, PLAUR, ZNF513, EPHX2, FBXW5, MGAT5B, ST8SIA5, PTPMT1, CRCP, TMEM240, MGRN1, ADRA2B, PI15, ANKRD34B, SLC67A1, IGSF23, GAPDH, ZNF280C, KCNQ2, FADS3, KLHL18,
PARP9, ARHGEF38, CHST7, ARL5A, RGMA, RC3H2, GRK4, NBEAL2, KYAT1, NUP54, ZNF292, YIF1A, ZNF235, SAMD14, SIPA1, UBXN7, TFR2, NBDY, TRAPPC9, RELB, ZC3H11C, SPTB, MED12, CTIF, IRS2,
LZIC, ZNF671, ROCK1, MED13, MRPS22, SMC1A, FUT2, SPN, NUFIP2, GRIP1, BTG1, ERC1, RNF44, PBLD, SLC4A11, TYMS, PSMG1, HIPK1, TEX30, CNIH1, COPG2, ECI1, ATP1A3, MTF1, USP1,
RIPOR1, RBM44, FBXO41, GPI, SYNPO2L, SEPTIN10, LMNTD2, GPC2, UNC93B1, NDUFC1, ACTL6A, TBC1D2, NANOS1, MAL2, COMMD9, WDR86, LRRC8A, CSNK1A1, PGAP3, PBDC1, NUBP2, CFD, MYO3B, HSBP1L1, PROM1,
CAPN15, FOSL2, C1orf53, UFSP1, FBXO15, COMMD8, GANC
